# Genes Changed In The Heart Of Dox Treated FRDAkd Mice After 8 Wk Rescue Vs Not Rescued Mice GSE98790

Organism: Homo sapiens
Source: Enrichr library HDSigDB Human 2021
Set type: gene signatures collected for Huntington's disease research
Resource: https://www.hdinhd.org/

Genes (97):
- APIP (APAF1 interacting protein)
- SLC7A5 (solute carrier family 7 member 5)
- ARRDC4 (arrestin domain containing 4)
- SRL (sarcalumenin)
- UPK1B (uroplakin 1B)
- LRRC75A (leucine rich repeat containing 75A)
- H2BC5 (H2B clustered histone 5)
- ECHDC3 (enoyl-CoA hydratase domain containing 3)
- DBT (dihydrolipoamide branched chain transacylase E2)
- CLEC4D (C-type lectin domain family 4 member D)
- TNNI3K (TNNI3 interacting kinase)
- VSIG4 (V-set and immunoglobulin domain containing 4)
- MTHFD2 (methylenetetrahydrofolate dehydrogenase (NADP+ dependent) 2, methenyltetrahydrofolate cyclohydrolase)
- POLR2J3 (RNA polymerase II subunit J3)
- POLR2J2 (RNA polymerase II subunit J2)
- GZMM (granzyme M)
- MRPL18 (mitochondrial ribosomal protein L18)
- FCN1 (ficolin 1)
- FAHD2A (fumarylacetoacetate hydrolase domain containing 2A)
- LGALS3 (galectin 3)
- TRIB3 (tribbles pseudokinase 3)
- TMEM141 (transmembrane protein 141)
- TMEM43 (transmembrane protein 43)
- HCN2 (hyperpolarization activated cyclic nucleotide gated potassium and sodium channel 2)
- KMT5A (lysine methyltransferase 5A)
- ATPAF2 (ATP synthase mitochondrial F1 complex assembly factor 2)
- ULK2 (unc-51 like autophagy activating kinase 2)
- PRDX5 (peroxiredoxin 5)
- RAB5A (RAB5A, member RAS oncogene family)
- ANO10 (anoctamin 10)
- SCN4B (sodium voltage-gated channel beta subunit 4)
- BBLN (bublin coiled coil protein)
- GPC3 (glypican 3)
- ICAM1 (intercellular adhesion molecule 1)
- PFKL (phosphofructokinase, liver type)
- RNF5 (ring finger protein 5)
- MRPL4 (mitochondrial ribosomal protein L4)
- ACY3 (aminoacylase 3)
- DTNA (dystrobrevin alpha)
- WT1 (WT1 transcription factor)
- TARS3 (threonyl-tRNA synthetase 3)
- IGSF1 (immunoglobulin superfamily member 1)
- SLC25A26 (solute carrier family 25 member 26)
- PGAP2 (post-GPI attachment to proteins 2)
- MREG (melanoregulin)
- FAM234A (family with sequence similarity 234 member A)
- FPGT-TNNI3K (FPGT-TNNI3K readthrough)
- AKAP7 (A-kinase anchoring protein 7)
- PGM5 (phosphoglucomutase 5)
- SLPI (secretory leukocyte peptidase inhibitor)
- NAPRT (nicotinate phosphoribosyltransferase)
- CENPA (centromere protein A)
- SLC7A3 (solute carrier family 7 member 3)
- FBXL22 (F-box and leucine rich repeat protein 22)
- ENTPD4 (ectonucleoside triphosphate diphosphohydrolase 4)
- THA1P (threonine aldolase 1, pseudogene)
- OPLAH (5-oxoprolinase, ATP-hydrolysing)
- ACADS (acyl-CoA dehydrogenase short chain)
- SPRYD4 (SPRY domain containing 4)
- GARS1 (glycyl-tRNA synthetase 1)
- TNNT1 (troponin T1, slow skeletal type)
- ATP6AP2 (ATPase H+ transporting accessory protein 2)
- SCUBE2 (signal peptide, CUB domain and EGF like domain containing 2)
- LDHD (lactate dehydrogenase D)
- SCARA3 (scavenger receptor class A member 3)
- CRYBA4 (crystallin beta A4)
- H2BC13 (H2B clustered histone 13)
- CHPT1 (choline phosphotransferase 1)
- ARL6IP1 (ARL6 interacting reticulophagy regulator 1)
- ARHGEF19 (Rho guanine nucleotide exchange factor 19)
- NUTF2 (nuclear transport factor 2)
- CYCS (cytochrome c, somatic)
- DPY30 (dpy-30 histone methyltransferase complex regulatory subunit)
- FOXRED1 (FAD dependent oxidoreductase domain containing 1)
- FCN2 (ficolin 2)
- ROM1 (retinal outer segment membrane protein 1)
- ASNS (asparagine synthetase (glutamine-hydrolyzing))
- PACRG (parkin coregulated)
- TBC1D10C (TBC1 domain family member 10C)
- KCNIP2 (potassium voltage-gated channel interacting protein 2)
- RAB11FIP3 (RAB11 family interacting protein 3)
- ACAD8 (acyl-CoA dehydrogenase family member 8)
- SNX10 (sorting nexin 10)
- RSL24D1 (ribosomal L24 domain containing 1)
- GCHFR (GTP cyclohydrolase I feedback regulator)
- C2 (complement C2)
- CLU (clusterin)
- COG6 (component of oligomeric golgi complex 6)
- SPRYD7 (SPRY domain containing 7)
- HJV (hemojuvelin BMP co-receptor)
- CHAC1 (ChaC glutathione specific gamma-glutamylcyclotransferase 1)
- POLR2J (RNA polymerase II subunit J)
- SLC4A1 (solute carrier family 4 member 1 (Diego blood group))
- PABPC4 (poly(A) binding protein cytoplasmic 4)
- GUK1 (guanylate kinase 1)
- FAHD2B (fumarylacetoacetate hydrolase domain containing 2B)
- LTO1 (LTO1 maturation factor of ABCE1)

Study: GSE98790
